Organism: Homo sapiens
Source: Harmonizome dataset Carcinogenome Chemical Perturbation Carcinogenicity Signatures
Set type: small molecule perturbation
Association: gene-small molecule perturbation associations by differential expression of gene following small molecule perturbation
Measurement: gene expression by L1000 assay

Increased expression (40):
MINDY1 INPP4B HERC6 E2F2 ADRB2 MYLK STIMATE CSK LAGE3 PPARG P4HTM GPER1 MEST TLR4 TESK1 NUDT9 GNAI1 MAPKAPK5 SSBP2 IKBKE SLC5A6 ZNF589 ADGRE5 FBP1 ITM2A
CCDC28A LAG3 PAF1 PIGB CRELD1 EMCN CYCS OR7E24 JCHAIN ADH1A TSPAN6 DMRT1 ZNF37A OLFML2A COL9A3

Decreased expression (35):
TLCD3A, CDC20, PLK1, KDM3A, IARS2, TIMM9, YTHDF1, COG2, LDHD, CCDC86, HMGCS1, CCNB2, WASHC4, TLE1, HEATR1, MACF1, PCNA, GNA11, NRIP1, ZNF586, YME1L1, RNF167, LRPAP1, GAB2, SNX11,
IPO13, ITFG1, FOS, CR2, KRT10, PSRC1, DHRS7, GPSM2, LGMN, NFE2L2

Set: CRCGN011_HEPG2_24H:G12
fd & c blue no. 2 1.25 um perturbation at 24 h in HEPG2 (Carcinogenome)
